Gene set: Datasets Quaking Qki Oscc GSE154730 1
Species: Homo sapiens
Database: Enrichr library RNAseq Automatic GEO Signatures Human
Study: GSE154730
Set type: genes differentially expressed between conditions of a GEO RNA-seq study

Up-regulated or higher (250):
PLAT KLK10 S100A7 HLA-DMB HLA-DRB1 IL1B STARD4 MX2 FYB1 TSPAN9 NIBAN1 TMED4 EHBP1L1 HCFC1R1 PCSK5 C1R SREBF2 TRIM69 EPSTI1 SH3BP2 GLUL KLHL5 PARP14 H1-2 LOC102724560
JADE2 SAMHD1 SLC48A1 SEMA4B SP110 IFI6 LOX HLA-DPA1 APOL2 XAF1 GAA OPTN CERCAM GPX4 SERPINB13 SMARCA1 RSAD2 PPP2R2B APOBEC3G C1S CTSB S100A8 MLLT6 VSIR IFI27
SCO2 IFITM1 C1RL GBP4 OAS3 CLEC7A TMPRSS4 S100A14 LY6E SP100 CSTA ACKR3 SAA2 HELZ2 LRG1 SREBF1 RCSD1 PBXIP1 SOD2 KLF13 CA2 EPAS1 TXNIP RHOV ID1
SCD KREMEN1 NOTCH3 SGK1 H6PD PLEKHA4 IL1RN PARP9 SYT12 PROM2 FCGRT SGPP2 ICAM1 IFIH1 NECTIN1 HLA-B CD9 ACP5 SLC15A3 UNC5B HIF1A IFIT3 ASB2 TNFSF10 VLDLR
ST6GALNAC6 CLDN1 CASP1 BTN3A3 HLA-F LAMP3 BHLHE40 HEG1 PCSK9 SH3PXD2B SERPINB4 INSIG1 PLSCR1 TAPBP CCL2 HLA-DRA SYNPO HSPB1 RTP4 OLFM4 H2BC21 RBL2 STAT1 GABARAPL1 CBS
SLC6A9 KRT15 CX3CL1 UBE2L6 KLK8 H1-0 PYCARD LGALS3BP TRIM22 TP73 PTMS DHCR24 OGFRL1 NRARP CD74 IRF7 SUN2 SCNN1A SERPINA3 FBLIM1 SAA1 DHRS3 NTN4 SAMD9 S100A9
THRA IFI35 NDRG1 LRP10 SLPI CTDSP2 ABCA2 TNFSF15 OAS1 OAS2 ASS1 PPP1R12B SHFL ANK3 HLA-DQB1 CORO2A MX1 DENND2B MYLIP TACSTD2 CMPK2 CXCL8 MUC1 IFI44L IFIT1
FBXO2 LITAF LCN2 NCOA7 TAP1 SLC1A4 IFITM3 PTGES CYP1B1 CLDN7 ISYNA1 ALDH3B2 PLA2R1 DDIT4 SHISA5 DTX3L NECTIN2 ARHGEF37 NGFR IFIT2 IL20RB IL1A ADA HLA-DPB1 SAT1
FASN AKR1C2 LIMCH1 MVP NIPSNAP1 MKNK2 ELF3 LTBP4 SAMD9L SERPINB3 CD14 TNFAIP2 GBP1 IDH1 AHR C3 IRF9 NHERF1 ADD3 ARHGEF16 LAP3 PADI3 SLC25A23 SERPINB1 FGFR3
DHCR7 USP18 GPNMB CSF1 APOL1 TSC22D3 TYMP GBP2 LGALS9 SIPA1 ALDH1L2 BST2 FBXO32 ISG15 RAB3D BLVRB FBLN1 XBP1 ARHGAP23 SEL1L3 HLA-DMA CYBRD1 MUC20 CFB DYNLRB1

Down-regulated or lower (250):
AARSD1, AATF, ABHD12B, ABL2, ABTB2, AC004057.1, ADAM8, ADAMTS1, ADAMTS6, ADIRF, ADSL, AEN, ALOXE3, AMIGO2, ANLN, ANO1, ANTXR2, ANXA5, ARHGAP19, ATAD3A, ATAD3B, ATF5, AXL, BCS1L, BMAL2,
BOP1, BRMS1, C19orf33, CAPN2, CCDC86, CCND1, CCNE1, CCT3, CCT5, CD24, CD44, CDC25A, CDC6, CDH11, CEMIP2, CH507-42P11.8, CHMP2B, CHORDC1, CHST11, CLN6, CLN8, CLPTM1L, CLTB, CMSS1, COL7A1,
COPS7A, COTL1, CSF2, CTNNAL1, CTSV, DCBLD2, DDX39A, DDX56, DGCR8, DHX33, DKK1, DNMT1, DOCK5, DRAP1, DUS3L, DUSP14, DUSP4, EBNA1BP2, EEF1B2, EFNB2, EHD1, EIF4G2, EIF5A, EIF6, ELAC2,
EMP1, EMP3, ENC1, EPHA2, ETS2, EZH2, EZR, FLII, FOSL1, FUS, GAL, GFUS, GLUD1, GPAT3, GPRC5A, GTF3C6, HMGA1, HMGA2, HNRNPL, HPCAL1, HSP90AA1, HSP90AB1, IFFO2, IL11, IL1R2,
IL7R, IPO4, IPO5, KCNAB2, KIF13A, KRT18, KRT6A, KRT8, LAD1, LAMA3, LAMB3, LAMC2, LANCL2, LHX1, LMNA, MALL, MAP1B, MAP4K4, MCAM, MCM2, MEPCE, MFNG, MGAT5B, MISP, MPDU1,
MRPL20, MRPL21, MRTO4, MYBL1, MYH15, NABP1, NAV3, NME1, NOB1, NOC2L, NOL6, NOP56, NPM1, NRG1, NRP1, NSUN2, NT5E, NUCLEOLIN, NUS1, ODC1, ORC1, OSGEP, PA2G4, PABPC1, PABPC4,
PDLIM2, PDLIM7, PDXP, PES1, PFAS, PFKFB4, PFN1, PHF19, PITRM1, PKP3, PLAUR, PLEC, PLEK2, PLK2, PLK3, PMEPA1, PPIF, PPP1R14B, PREX1, PRKAR2A, PRPF38A, PRSS23, PSMC3, PSMC4, PSMD2,
PSMD3, PSMG1, PXN, QKI, QSOX1, QTRT1, RANBP1, RARA, RBM14, RBM8A, RPL22L1, RPL9, RPS2, RPS6KA4, RRM2, RRP12, RRP9, RRS1, RTCB, SACS, SEMA3A, SEMA7A, SH2D5, SHISAL1, SKA3,
SLC20A1, SLC35D1, SLC5A6, SMTN, SNAI2, SNX5, SPHK1, SPOCK1, SRM, SRPRB, SRRT, STAMBPL1, STK35, SUB1, TCF19, TCP1, THBS1, TIMM50, TJP2, TNFAIP3, TNFRSF10A, TNFRSF10D, TOE1, TOMM34, TOMM40,
TP53BP2, TRIM28, TRMT1, TUBA1B, TUBA1C, TUBB, TUBB3, TUBB4B, TYMS, U2AF2, UCHL3, UCN2, UFC1, UHRF1, UNC13D, USP36, UTP4, VEGFC, WNT7A, WWTR1, YBX1, ZFR, ZNF185, ZNF365, ZWINT
